Organism: Mus musculus
Source: Enrichr library Gene Perturbations from GEO
Set type: genes differentially expressed after knockdown, knockout, mutation or overexpression of the named gene
Resource: http://www.ncbi.nlm.nih.gov/geo/

Up-regulated or higher (353):
Aadac, Abcb11, Abcc3, Abcd3, Acat3, Aco2, Actg1, Adhfe1, Akr1a1, Akr1c14, Akr1d1, Aldh1a1, Aldh1a7, Aldh3a2, Aldh6a1, Ambp, Amy1, Angptl3, Anpep, Anxa5, Aplp2, Apoa2, Apoc3, Apoe, Apol9b,
Aqp8, Aqp9, Asah1, Asl, Asns, Atox1, Atp5f1a, Atp5f1b, Atp5me, Atp5mf, Atp5pb, Atp6v0e, AW112010, B2m, Bckdhb, Bhmt, Bkgd, Bsg, Bst2, C1qbp, Ca3, Cd1d1, Cd5l, Cd74, Cdc34,
Cers2, Ces1d, Ces1g, Ces2a, Ces2c, Cfhr1, Chdh, Chpt1, Cisd1, Cldn3, Clec4f, Clptm1l, Clpx, Comt, Cox4i1, Cox5b, Cox6b1, Cox7a2, Creg1, Cryz, Csad, Csrp3, Cstb, Cth, Ctsb,
Ctsd, Ctsl, Ctss, Cyb5a, Cyb5b, Cyb5r3, Cyc1, Cpn1, Cyp1a2, Cyp26a1, Cyp27a1, Cyp2a5, Cyp2b10, Cyp2c29, Cyp2c37, Cyp2c38, Cyp2c39, Cyp2c50, Cyp2c54, Cyp2c55, Cyp2d10, Cyp2d9, Cyp3a11, Cyp3a25, Cyp4a12a,
Cyp7a1, Cyp8b1, Dbi, Dcn, Ddc, Dhcr24, Dhcr7, Dhrs3, Crp, Dnajb9, Dnase2a, Dstn, Ebp, Eef1a1, Eif5a, Eno1, Eno1b, Entpd5, Ephx1, Ethe1, Fasn, Fetub, Fggy, Fitm1, Fkbp1a,
Fkbp2, Fth1, Ftl1, Gabarapl1, Gamt, Gc, Gch1, Ghitm, Glul, Gm10221, Gm10335, Gm12481, Gm12508, Gm13430, Gm16374, Gm3150, Gm3579, Gm5526, Gm5805, Gnmt, Got2, Gpld1, Gpt2, Gpx1, Gpx4,
Gsta1, Gsta2, Gsta3, Gsta4, Gstm1, Gstm2, Gstm3, Gstm4, Gstm6, Gstt1, Gstt3, Gstz1, Gulo, H2-D1, H2-K1, H2-Q10, H2-T23, Haao, Hexa, Hibadh, Higd1c, Hmgcl, Hmgcs1, Hmgn1, Hmgn2-ps1,
Hmox1, Hpd, Hsd17b12, Hsd3b3, Hspa5, Htatip2, Idh1, Idh2, Ifitm3, Igfbp2, Inmt, Insig2, Iscu, Itm2b, Khk, Krt18, Krt8, Lamp2, Lect2, Lgals3bp, Lgals9, Lhpp, LOC100044627, LOC100503055, LOC630855,
Lypla1, Lyz2, Manf, Mcfd2, Mdh1, Mdh2, Micos13, Mif, Mpeg1, Msmo1, Msra, Mt1, Psap, Mup10, Mup7, Myl6, Ndufa13, Ndufa3, Neat1, Nme2, Nnmt, Npc2, Nqo2, Nucb1, Nudt4,
Oat, P4hb, Pcbd1, Pebp1, Pgd, Pgk1, Pgrmc1, Phb1, Pnpo, Polr2l, Pon1, Ppia, Ppib, Prdx1, Prdx5, Prdx6, Prnp, Prpf19, Psen2, Psmb5, Psmd8, Psme1, Ptgr3, Ptpmt1, Qdpr,
Rab5if, Raet1a, Rexo2, Rgn, Rnf5, Romo1, Rpl10, Rpl13, Rpl23, Rpl23a, Rpl28, Rpl3, Rpl31-ps12, Rpl31-ps17, Rpl35, Rpl36, Rpl36al, Rpl37a, Rpl37rt, Rpl38, Rpl39, Rpl4, Rpl41, Rplp0, Rplp1,
Rplp2, Rps11, Rps15, Rps15a, Rps16-ps2, Rps17, Rps2, Rps21, Rps23, Rps24, Rps26, Rps27l, Rps28, Rps29, Rps5, S100a10, S100a8, Sar1b, Saraf, Scd1, Sdc1, Sec14l2, Sec61g, Selenbp1, Selenof,
Selenow, Sema4g, Serinc3, Serpina3m, Serpina6, Serpinf2, Sigmar1, Slc25a10, Slc25a39, Slc2a2, Slc38a4, Slc47a1, Slco1a4, Smim14, Snx3, Acat2, Sord, Spcs2, Sqle, Sqstm1, Ssr3, Stbd1, Sult1a1, Sult1d1, Me1,
Tgm2, Thrsp, Tkt, Tlcd4, Tmbim6, Tmem147, Tmem176a, Tmem176b, Tmem205, Tmem97, Tmsb4x, Tmt1a, Tpt1, Ttc36, Tubb2a, Txn1, Ubc, Uba52, Ugdh, Ugt1a10, Ugt2a3, Ugt2b1, Ugt2b34, Upb1, Upp2,
Uqcr11, Uqcrc1, Wfdc21

Down-regulated or lower (247):
0610005C13Rik, 1200015M12Rik, 3930401B19Rik, Aadat, Aass, Abcb4, Abcg5, Abcg8, Acaa1a, Acaa1b, Acad11, Acadl, Acadm, Acadvl, Acat1, Acot1, Acox1, Acox2, Acsl1, Acsl5, Adh4, Agxt, Ahcy, Ahsg, Alas1,
Alb, Aldob, Ang, Apoa1, Apoa4, Apob, Apoc1, Apoc2, Apoc4, Apof, Apoh, Apom, Apon, Por, Arg1, Asic5, Aspdh, Tat, Atf5, Atp5f1c, Atp5pd, Azgp1, Bbox1, BC094435, Bdh1,
Brap, C3, C4b, C8a, C8b, C8g, C9, Calr, Cebpa, Ces1c, Cfi, Chchd10, Chchd2l2, Copa, Cpn2, Cpt1a, Cpt2, Creb3l3, Scp2, Cyp17a1, Cyp2c68, Cyp2c70, Cyp2d26, Cyp2e1, Cyp4a10,
Cyp4a14, Cyp7b1, Dbp, Ddt, Dnaja1, Ech1, Eci1, Eci2, Eef2, Ehhadh, Lbp, Ei24, Eif4h, Elovl2, Elovl3, Elovl5, Ephx2, Errfi1, Etfa, Etfb, Etfbkmt, Etfdh, Eva1a, F12, F5, Fabp1,
Fabp2, Fads2, Fbp1, Fga, Fgb, Fgf1, Fgg, Fgl1, Fh1, Fn1, Ftcd, G0s2, Glud1, Gm4354, Gns, Grhpr, Gstp1, Gys2, Hacd3, Hacl1, Hadhb, Hal, Hamp, Hao1, Hc,
Hectd1, Hgd, Hhex, Hmgcs2, Hnf4a, Hopx, Hp, Hsd11b1, Hsd17b10, Hsd17b11, Hsd3b5, Hsp90aa1, Hspa8, Hsph1, Ifitm2, Igf1, Igfbp4, Il1r1, Inhbc, Inhca, Itih1, Itih2, Itih3, Itih4, Klf15,
Klf9, Klkb1, Kmo, Kng1, Lcat, Ldha, Lonp2, Lpin1, Lrg1, Mat1a, Mbl1, Mbl2, Mpc2, Mtarc1, Mtss1, Mug1, Mug3-ps, Mup3, Ndufa6, Npm1, Nr0b2, Nr1i3, Hrg, Nudt7, Oaf,
Pah, Pck1, Pcx, Pdcd4, Phlda1, Phyh, Pigr, Plg, Plin2, Pnpla7, Rbp4, Ppa1, Proc, Prodh, Psmc2, Ptma, Pzp2, Rad51b, Rcl1, Rdh7, Retsat, Rnase4, Rpl26, Rpl7a, Rps27rt,
Rps6-ps4, Saa1, Saa2, Saa4, Sds, Sdc4, Sdhb, Selenop, Sephs2, Serpina1a, Serpina1b, Serpina3k, Serping1, Sgk2, Sidt2, Slc10a1, Slc17a2, Slc25a13, Slc25a22, Slc25a25, Slc25a3, Slc25a47, Slc27a2, Slc27a5, Slc38a2,
Slc38a3, Slc39a1, Slc3a1, Slco1a1, Srsf5, St3gal5, Tcp1, Tdo2, Timd2, Trf, Trp53inp2, Tspan31, Ttc39c, Ttr, Ubb-ps, Uox, Uroc1, Vkorc1, Vnn1, Vtn, Zfand6

Gene list: Por KO mouse GSE2362 sample 524
Study: GSE2362
